Compound: mexiletine
Species: Homo sapiens
Database: DSigDB
Evidence: expression signature from Connectivity Map microarrays

Down in HL60 cells (1):
PPP3R1

Up in PC3 cells (2):
MET LINC00273
